Organism: Homo sapiens
Source: Enrichr library LINCS L1000 Chem Pert
Set type: genes differentially expressed after treatment with a drug or compound
Resource: https://clue.io/

Up-regulated or higher (76):
- AAGAB (alpha and gamma adaptin binding protein)
- ABCE1 (ATP binding cassette subfamily E member 1)
- ALOX5AP (arachidonate 5-lipoxygenase activating protein)
- AMN (amnion associated transmembrane protein)
- AOX1 (aldehyde oxidase 1)
- AP2S1 (adaptor related protein complex 2 subunit sigma 1)
- APOA1 (apolipoprotein A1)
- APOE (apolipoprotein E)
- ARID1A (AT-rich interaction domain 1A)
- ARID5B (AT-rich interaction domain 5B)
- ARSD (arylsulfatase D)
- ASAP3 (ArfGAP with SH3 domain, ankyrin repeat and PH domain 3)
- ATG9A (autophagy related 9A)
- ATP2A3 (ATPase sarcoplasmic/endoplasmic reticulum Ca2+ transporting 3)
- ATP2B1 (ATPase plasma membrane Ca2+ transporting 1)
- ATP2B3 (ATPase plasma membrane Ca2+ transporting 3)
- ATXN2L (ataxin 2 like)
- BNIP3L (BCL2 interacting protein 3 like)
- C11orf71 (chromosome 11 open reading frame 71)
- C2orf68 (chromosome 2 open reading frame 68)
- C3orf18 (chromosome 3 open reading frame 18)
- CALM1 (calmodulin 1)
- CCDC59 (coiled-coil domain containing 59)
- CCHCR1 (coiled-coil alpha-helical rod protein 1)
- CCN2 (cellular communication network factor 2)
- CD40 (CD40 molecule)
- CD44 (CD44 molecule (IN blood group))
- CDC14A (cell division cycle 14A)
- CREB3L1 (cAMP responsive element binding protein 3 like 1)
- CRYBG2 (crystallin beta-gamma domain containing 2)
- CYP1A2 (cytochrome P450 family 1 subfamily A member 2)
- DHRS7 (dehydrogenase/reductase 7)
- DLK2 (delta like non-canonical Notch ligand 2)
- DPY19L2P2 (DPY19L2 pseudogene 2)
- EDA2R (ectodysplasin A2 receptor)
- ERBB3 (erb-b2 receptor tyrosine kinase 3)
- ERCC5 (ERCC excision repair 5, endonuclease)
- G6PC2 (glucose-6-phosphatase catalytic subunit 2)
- GLRA2 (glycine receptor alpha 2)
- HCG4B (HLA complex group 4B)
- HDAC6 (histone deacetylase 6)
- HLF (HLF transcription factor, PAR bZIP family member)
- HLTF (helicase like transcription factor)
- HMBS (hydroxymethylbilane synthase)
- HMGA2 (high mobility group AT-hook 2)
- IFT81 (intraflagellar transport 81)
- IGFBP1 (insulin like growth factor binding protein 1)
- IGFBP2 (insulin like growth factor binding protein 2)
- ITGB5 (integrin subunit beta 5)
- ITM2B (integral membrane protein 2B)
- KIF18B (kinesin family member 18B)
- KIRREL1 (kirre like nephrin family adhesion molecule 1)
- KNOP1 (lysine rich nucleolar protein 1)
- KRT5 (keratin 5)
- LAMB4 (laminin subunit beta 4)
- LIG3 (DNA ligase 3)
- MBD3 (methyl-CpG binding domain protein 3)
- MRPL19 (mitochondrial ribosomal protein L19)
- NCK2 (NCK adaptor protein 2)
- NOP14-AS1 (NOP14 antisense RNA 1)
- NXT1 (nuclear transport factor 2 like export factor 1)
- PDIA6 (protein disulfide isomerase family A member 6)
- PRCP (prolylcarboxypeptidase)
- PTGDR (prostaglandin D2 receptor)
- PTPRC (protein tyrosine phosphatase receptor type C)
- RREB1 (ras responsive element binding protein 1)
- RSU1 (Ras suppressor protein 1)
- SLC26A1 (solute carrier family 26 member 1)
- STK10 (serine/threonine kinase 10)
- TCF12 (transcription factor 12)
- TIMELESS (timeless circadian regulator)
- TMEM258 (transmembrane protein 258)
- TOX4 (TOX high mobility group box family member 4)
- UBE2C (ubiquitin conjugating enzyme E2 C)
- WWC2 (WW and C2 domain containing 2)
- ZNF287 (zinc finger protein 287)

Down-regulated or lower (102):
- DBH (dopamine beta-hydroxylase)
- ALMS1 (ALMS1 centrosome and basal body associated protein)
- INE1 (inactivation escape 1)
- BCAR3 (BCAR3 adaptor protein, NSP family member)
- ANXA2P2 (annexin A2 pseudogene 2)
- TALDO1 (transaldolase 1)
- IQGAP1 (IQ motif containing GTPase activating protein 1)
- NRIP3 (nuclear receptor interacting protein 3)
- ATP2A3 (ATPase sarcoplasmic/endoplasmic reticulum Ca2+ transporting 3)
- ANKRD10 (ankyrin repeat domain 10)
- PRR5 (proline rich 5)
- FOXF1 (forkhead box F1)
- MPZL1 (myelin protein zero like 1)
- TMCO1 (transmembrane and coiled-coil domains 1)
- SLC30A3 (solute carrier family 30 member 3)
- ZNF783 (zinc finger protein 783)
- JADE2 (jade family PHD finger 2)
- CDC25B (cell division cycle 25B)
- RAC2 (Rac family small GTPase 2)
- ACVRL1 (activin A receptor like type 1)
- TANC2 (tetratricopeptide repeat, ankyrin repeat and coiled-coil containing 2)
- FOXD2 (forkhead box D2)
- RPN1 (ribophorin I)
- STAT5B (signal transducer and activator of transcription 5B)
- NRIP2 (nuclear receptor interacting protein 2)
- MYRF (myelin regulatory factor)
- FTSJ1 (FtsJ RNA 2'-O-methyltransferase 1)
- KIF5C (kinesin family member 5C)
- CHTOP (chromatin target of PRMT1)
- CA14 (carbonic anhydrase 14)
- FAM107A (family with sequence similarity 107 member A)
- AKR7A3 (aldo-keto reductase family 7 member A3)
- ARRB2 (arrestin beta 2)
- CLDN18 (claudin 18)
- TAFAZZIN (tafazzin, phospholipid-lysophospholipid transacylase)
- STUB1 (STIP1 homology and U-box containing protein 1)
- ALDH1L1 (aldehyde dehydrogenase 1 family member L1)
- H2BC8 (H2B clustered histone 8)
- MTCL1 (microtubule crosslinking factor 1)
- KLHL21 (kelch like family member 21)
- KCNF1 (potassium voltage-gated channel modifier subfamily F member 1)
- ADAM28 (ADAM metallopeptidase domain 28)
- ASPHD1 (aspartate beta-hydroxylase domain containing 1)
- ADAM17 (ADAM metallopeptidase domain 17)
- COCH (cochlin)
- BTD (biotinidase)
- ERLIN1 (ER lipid raft associated 1)
- DENR (density regulated re-initiation and release factor)
- POU3F2 (POU class 3 homeobox 2)
- CACNA1I (calcium voltage-gated channel subunit alpha1 I)
- TOR4A (torsin family 4 member A)
- SFI1 (SFI1 centrin binding protein)
- KAT7 (lysine acetyltransferase 7)
- ANK1 (ankyrin 1)
- CD6 (CD6 molecule)
- BAIAP3 (BAI1 associated protein 3)
- PPP2R5C (protein phosphatase 2 regulatory subunit B'gamma)
- KIAA0485
- PPP2R5B (protein phosphatase 2 regulatory subunit B'beta)
- COQ8A (coenzyme Q8A)
- ZNHIT2 (zinc finger HIT-type containing 2)
- APOL1 (apolipoprotein L1)
- AMDHD2 (amidohydrolase domain containing 2)
- CD63 (CD63 molecule)
- SLC35A1 (solute carrier family 35 member A1)
- KHDRBS3 (KH RNA binding domain containing, signal transduction associated 3)
- CFLAR (CASP8 and FADD like apoptosis regulator)
- CELF2 (CUGBP Elav-like family member 2)
- ABHD6 (abhydrolase domain containing 6, acylglycerol lipase)
- MSX1 (msh homeobox 1)
- DTX2 (deltex E3 ubiquitin ligase 2)
- ESR1 (estrogen receptor 1)
- FDFT1 (farnesyl-diphosphate farnesyltransferase 1)
- ADSL (adenylosuccinate lyase)
- DAXX (death domain associated protein)
- MAP2K5 (mitogen-activated protein kinase kinase 5)
- NUP62 (nucleoporin 62)
- CETN1 (centrin 1)
- HTATSF1 (HIV-1 Tat specific factor 1)
- APAF1 (apoptotic peptidase activating factor 1)
- PHKG2 (phosphorylase kinase catalytic subunit gamma 2)
- SORBS3 (sorbin and SH3 domain containing 3)
- HHLA1 (HHLA1 neighbor of OC90)
- QTMAN (queuosine-tRNA mannosyltransferase)
- ADM (adrenomedullin)
- PRY (PTPN13 like Y-linked)
- AOAH (acyloxyacyl hydrolase)
- CUL9 (cullin 9)
- NRG1 (neuregulin 1)
- AKAP13 (A-kinase anchoring protein 13)
- NUP93 (nucleoporin 93)
- DEFB1 (defensin beta 1)
- NPC1 (NPC intracellular cholesterol transporter 1)
- FOXG1 (forkhead box G1)
- SNHG20 (small nucleolar RNA host gene 20)
- SFN (stratifin)
- RFC5 (replication factor C subunit 5)
- CHIC2 (cysteine rich hydrophobic domain 2)
- CDC14B (cell division cycle 14B)
- ASAH1 (N-acylsphingosine amidohydrolase 1)
- ANXA2P1 (annexin A2 pseudogene 1)
- NRAS (NRAS proto-oncogene, GTPase)

Gene set: CPC006 CORL23 6H-BRD-A36630025-0.35
